Set: CRCGN008_HEPG2_24H:G06
Species: Homo sapiens
Database: Harmonizome dataset Carcinogenome Chemical Perturbation Carcinogenicity Signatures
Description: tetracycline 1.26 um perturbation at 24 h in HEPG2 (Carcinogenome)
Set type: small molecule perturbation
Association: gene-small molecule perturbation associations by differential expression of gene following small molecule perturbation
Measurement: gene expression by L1000 assay

Increased expression (38):
- STIMATE (STIM activating enhancer)
- TIAM1 (TIAM Rac1 associated GEF 1)
- HLA-DMA (major histocompatibility complex, class II, DM alpha)
- P4HTM (prolyl 4-hydroxylase, transmembrane)
- ADRB2 (adrenoceptor beta 2)
- ATP11B (ATPase phospholipid transporting 11B (putative))
- CLPX (caseinolytic mitochondrial matrix peptidase chaperone subunit X)
- CHN1 (chimerin 1)
- EGF (epidermal growth factor)
- GPER1 (G protein-coupled estrogen receptor 1)
- EVL (Enah/Vasp-like)
- CYCS (cytochrome c, somatic)
- CCNF (cyclin F)
- UBE2A (ubiquitin conjugating enzyme E2 A)
- MYBL2 (MYB proto-oncogene like 2)
- PSORS1C2 (psoriasis susceptibility 1 candidate 2)
- SSBP2 (single stranded DNA binding protein 2)
- SLC14A1 (solute carrier family 14 member 1 (Kidd blood group))
- PLSCR3 (phospholipid scramblase 3)
- LCN2 (lipocalin 2)
- H2BC12 (H2B clustered histone 12)
- CTSH (cathepsin H)
- AHR (aryl hydrocarbon receptor)
- EGFL6 (EGF like domain multiple 6)
- GNA15 (G protein subunit alpha 15)
- ZNF589 (zinc finger protein 589)
- ICOS (inducible T cell costimulator)
- LOC122526780 (uncharacterized LOC122526780)
- SETD6 (SET domain containing 6, protein lysine methyltransferase)
- NSDHL (NAD(P) dependent 3-beta-hydroxysteroid dehydrogenase NSDHL)
- CD4 (CD4 molecule)
- RAMP3 (receptor activity modifying protein 3)
- TBCB (tubulin folding cofactor B)
- TNIP1 (TNFAIP3 interacting protein 1)
- GORASP1 (golgi reassembly stacking protein 1)
- GPATCH8 (G-patch domain containing 8)
- DCUN1D4 (defective in cullin neddylation 1 domain containing 4)
- DCTN4 (dynactin subunit 4)

Decreased expression (48):
HSD17B11 OXA1L DNM1L ADI1 HAT1 DHRS7 NRIP1 CASP7 CDC20 PECR ITFG1 IARS2 CAB39 PRPF4 CRK SCAND1 SUPV3L1 WASHC4 ERC2 ZMIZ1 OSGEPL1 RBM15B SNX11 RNF167 HSPA8
MEP1B EXT1 DGKD CTBP2 F2RL1 RHOB MED9 SULT1B1 ALPK1 ECEL1 MCAM TRPM4 EPHA4 CHEK1 LGALS1 PRDM4 LAMTOR3 VPREB3 OTUB1 ERO1A SH3BP4 PCDHGA8 XRCC2
